Organism: Homo sapiens
Source: Enrichr library RNAseq Automatic GEO Signatures Human
Set type: genes differentially expressed between conditions of a GEO RNA-seq study

Up-regulated or higher (250):
FLACC1 CRY2 SLC25A30 TARS3 TUBB4B SERPINI1 TEX14 DHRS2 FBN2 PKD2 FGFR1 EEF2 SLC25A5 OPN3 LINC02693 PPM1L DESI2 EFNB1 CPNE1 TESK2 POLG RETSAT SPTSSA USP38 WDR19
DGAT1 SLC6A8 KLHL15 TSPOAP1 ENC1 RIPK1 HACD2 TPRN LVRN SLC2A13 HAUS3 NHERF1 DOP1B RBM14 NETO2 H3-3A CCNYL1 NXF1 H2BC18 ZFAND5 PAXBP1 TRAM2 GABRR2 ABCD3 ACSL3
AC240274.1 ETV5 B3GNT2 SLC5A3 PDZD8 OGDH IMPDH2 DIPK1B INPP5F POLR2L SLFN5 CBX5 TSPAN13 EXOC8 EIF4EBP2 SKP1 MAN2A1 TOM1L2 FBXW7 TEX2 STK3 SLC12A2 TRIM28 DSEL ATP1B3
BRMS1L NDEL1 TLN2 DYNLL2 JPT1 ABHD3 NPM1 MKNK2 MAPK8 COQ10A TENT4B DNAJC1 OTUD3 USP45 GLS LRTM3 EFR3B RIC1 STIM2 HSP90AB1 WDR47 FUS KLHL28 TXNDC16 H4C14
GLCE NRF1 CYP2U1 GAN SLBP INTS15 PPP1R13B CRYBG3 EEF1D MEPCE PLXNA3 MFSD12 NASP PHLPP2 BTD YPEL1 SLC16A1 TG PCBP2 TUBB6 PPAT TCAF1 GAB1 BCL2L11 FARP2
LSMEM1 FAM222A TRIM36 PITHD1 NEU1 TOR1AIP2 H3-3B FBXO33 DDX5 NUFIP2 CIRBP CAPRIN2 CDKN1A FAM220A PNPLA2 LRP11 GLUL WSB1 KANSL2 LARP1B CELF1 CPNE3 TNFRSF10D H2BC21 CPSF6
MAP1LC3B DMTF1 RTF1 ZCCHC24 SERTAD1 ARSK RTL10 CDIP1 CFAP70 HEXIM1 NMT2 PDPK1 TBC1D20 RBBP5 CXCR5 KIDINS220 H2AC11 H4C3 RCC1 FZD5 RALY NANS UBAP2 RSRP1 IFFO2
HEATR5A H4C8 PITRM1 ANKRD50 MAN1A1 ISCA1 GALNT10 EPB41L5 CNNM4 PDLIM7 G3BP1 SPTAN1 RTN3 GSKIP CSRNP2 TTC21B KIAA1958 CALM1 NUCLEOLIN KHDRBS3 CHCHD7 AHCTF1 KCTD21 DAG1 TRA2A
FGD6 ERRFI1 ODC1 FAM53C ZNF589 RALGAPA1 MCF2 OR2A20P XPC CBFA2T2 GFOD1 H4C15 GOLGA2P7 ANKRD46 EEIG1 LMO4 PODXL MRPS6 CTR9 UBR3 SIRAL1 ATP10D EFNB2 DIPK2A ARL6IP1
TSGA10 PNPLA8 BAMBI TWSG1 TAF15 H1-10 NBPF20 TMEM50B ITSN1 EIF4A3 MRNIP SIRT1 NEK10 NABP1 TUFT1 UBE2A OAT APLP2 H2BC7 USP53 PIK3R1 RMND5A HYCC1 GADD45A DCXR

Down-regulated or lower (250):
CMAHP AMPD3 PREX2 NME6 CLIC1 BIVM PRKCH ZNF37A RASSF5 LAMB3 FRY DOCK10 MCPH1 CDCP1 TRIB2 CX3CR1 MARCHF1 SLC37A2 SLC38A1 ERLIN2 ADCY7 RASAL1 SENP1 KCNN1 ARHGAP25
PTPRC RGS18 ADORA2B TRAC LAIR1 SUCNR1 MYO1G ACSL5 AHRR TM4SF18 GBP3 TLR1 L3MBTL2 MPZL3 QRSL1 DHX58 EPB41L3 ZNF608 RAD50 CASP4 SH2D1A RINL CYTH4 ADAM28 WIPF1
TOX HAVCR2 CD180 PPARG PRDM1 IFIT3 PARP8 RNASEH2B MGAT3 ARHGEF6 MILR1 FGL2 TLR6 ZBTB7B IL16 RCSD1 GPR183 IL1RN IPCEF1 VCAN GBP1 MNDA CCR1 ASB2 CIITA
IFI44L UTP20 SEMA6B RTL6 ARHGAP30 SH3TC1 EVI2B TLR8 TOMM40L FAM204A B3GNT7 MTSS1 CKLF STAP1 TRGC1 VAV3 MLKL CTDSP1 NSMAF LIN28B GFI1 MR1 CASS4 PTPRO CD101
MS4A6A TMEM200A APOBR JAML PIGC SLA DIXDC1 ERAP2 TNFSF8 GCNT1 IL21R ZBED1 TREML2 RAB7B ALKBH8 ADGRG6 CYTIP CD84 SCARF1 MRPL24 EPSTI1 GTF3C6 TMEM168 ADPRH APOL3
CARD6 APOL6 C3AR1 IFIH1 STAG2 TASL IRAG2 EXD2 ATP9A ENPP2 GPR174 ZNF827 SETDB1 NIPAL2 OAS2 TMEM97 ABCE1 TTC27 MDM4 ELK3 CD93 CLEC7A SIGLEC9 VPS35L TNFSF4
TMEM229B SLC39A10 S1PR2 GIMAP8 DHRS9 FCAR NOD2 ZMYND8 PTPN7 FPR2 RGS19 P2RY6 NDUFS2 TRPV2 ZEB2 FCGR2B PPCDC DNAJC7 IQGAP2 XRCC4 GNA15 MTMR2 IPO8 MYB GPR68
C1orf162 IFI44 BLNK ANGPT1 TBL1XR1 CNTRL IL7R LIMS1 SENP7 GLIPR1 RCAN1 LMO2 SPART HSH2D ATP6V0D2 AGO4 SMARCAD1 SRC TRGC2 TGM5 PTBP2 SASH3 MACC1 HDGF UTP25
ARHGEF40 QTRT2 SSRP1 NEK6 CD244 TFEC ZNF532 OR2A9P CD200 PRKACB CLECL1 IFIT5 GIMAP6 KCNE3 THBS1 TRIM22 PTPA SLC12A6 CD36 GAPT PKIB LACC1 IFI16 DSC2 CD276
TNFSF11 MPZL2 SH3BP2 ADAM19 JADE2 ZNF32 ARMC9 SIRPB2 L3MBTL3 LOXL4 WDR35 LAT2 ZNF366 KRIT1 ARID5B SNX20 BMF BTK LYPD6B DOK2 REEP3 RPTOR NLRC4 RIPOR2 JHY

Gene list: Mll-R Pdx Cdki-73 Jq1 GSE129449 1
Study: GSE129449
